Periodontal Tisuues Susceptible Cross GSE145474 4
Mus musculus, Enrichr library RNAseq Automatic GEO Signatures Mouse

Study: GSE145474
Set type: genes differentially expressed between conditions of a GEO RNA-seq study

Up-regulated or higher (250):
Ufc1, Btg3, Utp23, Mup5, S100a13, Selenoh, Med30, S2bpcox16, Zfas1, Appl2, Amd1, Nme1, Mettl21a, Nme3, Urah, Romo1, Snhg16, Ost4, Tnfrsf23, Tlcd2, Slc35b1, Bmal1, Galk2, Cd209f, Rep15,
Adamts4, Rars2, Czib, Tmem132c, H2-T22, U2af1, Gm8206, Coprs, Eif4ebp3, Gm11942, Fos, Grem2, Gpr15lg, Nnmt, Slc35b3, Cryba2, GM9747, Jmjd6, Zfp963, Nphp3, Ppih, Atf3, Cyp4f16, Dhrs7b, Zfp949,
Rps2, Ppp1r3c, Gm15387, Gsta1, Pdcd6, Rps27, Trbc2, Nek3, Pcdha7, Rps20, Aurkaip1, Rpl22l1, Morf4l1, Sft2d1, Commd6, Polr2g, Med28, Rer1, Hilpda, Egr1, Klk1b26, Rps17, Cmbl, Itpa, BC031181,
Fbxo4, Erh, Tmem208, Gsta2, Tm2d3, B9d1, Tmem38b, Necap1, Atox1, Dynlt1b, Rps2-ps6, Tmem258, Rps6, Rps4l, Gm9790, Lurap1l, Fzd6, Rps14, Rpl9, Ccnl2, Or2y7, Tm4sf1, Noazfp, Rpl12, Stfa3,
Pex7, Snrpa1, Srsf3, Glo1, Casq2, Gm5148, Nupr2, Akr1e1, S100a6, Gfpt2, Srsf7, Gm10340, Tmem9b, Gm13689, Npas2, Psmc3ip, Wfdc1, Mrps14, Stard3nl, Atp6-ps, Gtf2h5, Atp6v1f, Rsrp1, RP23-9C19.1, Grpel2,
Dynlt1f, Akr1c18, Nedd8, Bet1l, Gvin1, Tomm22, Rps25, Plekhg4, Adamts5, Rpl3, Slc47a1, Ly6a, Dctn5, Slc2a1, Mdp1, Chodl, Snrpf, Hdhd3, Mustn1, Gm45140, Pole4, Mrpl23-ps1, Mkx, Rps7, Ndufa7,
Mrpl33, Zwint, Mt2, Retn, 5330438D12Rik, Rpl38, Rps21, Rpl39, Gem, 2410004B18Rik, Akr1b10, Acot1, Gm2897, Tnfrsf25, Ly6c1, Rnf7, Ppef2, Slc35a1, Gm9522, Ebpl, 2510002D24Rik, Naxd, Pex19, Pvr, Rps15a,
Rps27l, Bok, Hint3, Gm7984, Zfp593os, Rplp1, Emg1, Tmc7, Antkmt, Aopep, Cxcr6, Cdkn2a, Cd9, Gm17084, Acot4, Tvp23b, Nsun3, Tomm7, Scpppq1, Gm7536, Pomp, Tmem256, Tnfrsf12a, Kpna2-ps, Rps18,
Arl6ip1, Cidea, Gm4707, Nphs1, Areg, Cops9, Sdc4, Mrpl27, Gtf2b, Rpl37, Crip1, Arhgap28, Sec61g-ps2, Tomm5, Rps19, Gm10146, Slc25a27, Tmem191, Psg29, Commd4, GM1000, Gm3739, Rps2-ps10, Rchy1, Hmgb1,
Alg14, Zfp968-ps, Fam174c, Rps12-ps3, Kpna2rt, H60c, Gsto2, Slc5a9, Gm5124, Rab7b, Rps29, Plat, Npff, Spon2, Unc50, Trappc4, Il1r1, Triap1, Gm14419, Dynlt1c, Rrad, Rpl27, Amhr2, Adig, Ppia

Down-regulated or lower (250):
Nfatc1, Zfp268, Tnfsf13b, H2-T27, Bhlhe41, Chi3l1, Gm12346, Lyrm7, Pcdhga3, Pole, Itga4, Foxn3, Ctsw, Uhrf1, Gp1ba, Mylk3, Zbtb16, C1qa, Ccnd3, Fgf23, Zfp979, Fkbp5, Mrip-ps, Gm5620, Igkv15-103,
Fmo13, Best1, Ddi2, Mx1, Tfap4, Adnp, Ndnf, Tnip1, Ctse, Hhipl1, Mafb, H2-T13, Gm5564, Cntfr, Mcm3, Sco2, Mcm4, Runx3, Gm18733, Gm21596, Fbl-ps2, Pakap, Ptgis, Gm6644, Baz1b,
Epb41, Grip2, Unc5c, Tnr, Chrna4, Cpne7, Gm5456, Gm13416, Dio3, Cdt1, Tlr8, E2f8, Hmga1b, Fbn2, Tlr13, Bmp8a, Mppe1, Gfi1b, Dpys, Prss33, Oas3, Ctc1, Gm7895, Clec4a1, Gm5436,
Abca6, Per3, Rps12-ps9, Erdr1x, Cry1, Bhlhe40, Nat8f2, Nnt, Shisa6, Per2, Gm12978, Thbs1, Timeless, Plod3, Slc13a5, Slc22a20, Mpeg1, Psg23, Pcna-ps2, Igkv8-21, Gm5611, Krt8-ps, Arhgef10, Prkca, Gm45234,
CCL21C, Rbpj-ps3, Dpep2, Smpd3, Fn1, Amd-ps3, Rasgrf1, Rps18-ps5, Col2a1, Nfam1, Csf1r, Cep85l, Wdhd1, Mdc1, Ighv5-9-1, Fyb1, Dmp1, Plxnc1, Mcm7, GM21897, Timd2, Chaf1b, Pira2, Ccnd2, Znhit6,
Mogat2, Dlx3, Dnmt1, Ebi3, Slc29a2, Dbp, Trpc6, H2-Q2, Gm4875, Aoah, Gm4735, Gm11645, Mcm2, Apbb1ip, Ciart, Rsph3a, Gm5539, Alox15, Plcg2, Mcm5, Gm17383, Gm6264, Smarca2, Slc15a3, Hivep2,
Ubap2, Cdh13, Lonrf1, Lig1, Zfp984, RP23-74O12.8, Gm11222, Lrrc25, Tspan4, Man2a2, Gm8276, Ano3, Gpx3, Spta1, Gm266, Cercam, Gm9517, Adamtsl3, Pcdhgb1, Ceacam2, Snai1, Rps2-ps13, Slc13a3, Nfatc2, Sh2b3,
Gm8602, Treml4, Ighv5-4, Hlf, Mtr, Wee1, Gm6969, Cybb, Ethe1, Col24a1, Slc4a1, Fem1al, Lsp1, Gm5150, Gm3555, Oasl1, Slfn14, Gm13340, Tnxa, Idi1-ps1, Rhd, St6gal2, 2810047C21Rik1, Tef, Ep300,
Spi1, Ces1b, Xdh, E2f1, Kcnd2, Nlrp1a, Rin3, Orc1, Flt1, Cys1, Obox8, Nlrp3, Cyp1a2, RP24-176A1.3, Cfp, Dlx5, Bpifb3, F7, Naa60, Rps18-ps6, Col4a6, Il3ra, Zfp429, Gm4835, Tbc1d4,
Ighg3, Tifab, Pmf1, Myzap, Itgax, Hipk2, H2-T5, Gstp2, Vps13c, Cyp2c65, Polr1a, Stk10, RP23-74O12.6, Slc6a6, Wipf3, Cdc6, Vcam1, Cd300lg, Slc43a3, Gm5913, Epor, BC049730, Mtor, 3110070M22Rik, Tgfb1
